Organism: Homo sapiens
Source: Harmonizome dataset LINCS L1000 CMAP CRISPR Knockout Consensus Signatures
Set type: gene perturbation
Association: gene-gene associations by differential expression of gene A following perturbation of gene B
Measurement: gene expression by L1000 assay

Increased expression (250):
CHAC1 RPS4Y1 DNAJA3 NMU DLK1 PRDX2 LOXL1 FSTL1 NPY WDR7 COL6A2 RTN2 IGFBP5 ACP3 PDZRN3 PCP4 PAN2 TMEM165 PAFAH1B1 SCG5 DEGS1 CD36 NXN NSG1 CXCL14
MFAP2 KDM5D TNNI2 DES PDLIM3 SNX7 ETFB MFAP4 TGFB1 L1CAM NPTX2 PPL DSC1 SST IMPA2 FGFR1 SLC7A8 H1-0 ARID4A DPYSL3 PMM2 IL13RA2 REEP1 LSM5 SLC6A8
CD40 TACC3 ESYT1 CALML5 RPL10 GNAS CILP CLGN G6PD TMSB15A KCNK3 RTL8C FBLN1 PLIN2 PCGF3 AURKB MSRB2 LDOC1 CBS INPP5A ADGRA3 CST6 NIBAN1 SCUBE2 SLC38A2
PDLIM4 PLD3 PIEZO1 HMG20B TBC1D16 TM7SF2 CCNL2 NUSAP1 CDKN1C TUBA4A VPS72 MMP2 ESPL1 COL1A2 TCEAL9 CDK11A PDGFRL PMEL SMARCA4 TWIST1 ACTC1 DHCR24 FLNA TXNDC9 PLXNA2
ABHD17A HERPUD1 SLC35E2B CHIC2 FOXF1 GNG10 MPRIP BIRC5 PIK3CD RAPSN ENO3 GSTT2 EIF3B SRPX EDRF1 NBL1 CTBP1 TENT4A GLB1L2 SDF4 PLXNC1 ACAD8 ACADVL PDE4A TMEM45A
INTS1 ZDHHC4 PLAGL1 DHRS2 ARHGEF4 P3H2 SFRP1 ASNS SLC2A4RG PLCXD1 GSTM3 DVL1 RERE MGAT4B KRT1 EIF1AY EGR3 FLNC GMPR MB CHGA DCT SORT1 GUK1 IL10RA
CDC7 MMP7 PLIN1 IL11RA PI4KA FANCG CPE TSPYL5 BCKDK KLK5 NDN SREBF1 HS2ST1 CENPU MEIS2 LORICRIN SUN1 TXLNA LDB1 CKM MYL11 HMGCS1 COL9A2 SVIL LOX
GTSE1 VKORC1 TMEM109 BCAP31 UBR4 CHKB PPP1R1A ADIPOQ LY6E PSRC1 GARS1 TNNC2 GTF2IRD1 GFOD3P PRSS1 GAS1 TYRP1 CPB1 SLC38A1 ABCC4 SRM PPP2R3A MYH10 PRELID3B TK1
MED15 CIDEA KLHDC3 DDR2 TENM3 KLHL41 CRCT1 WLS FHL1 RXRA HAUS7 GGCT GGA1 GPR161 SLC43A3 NSD2 UBE2E3 TNNI1 POLE SLURP1 OAZ1 CERK MYH2 MTRR FASN
PHTF2 SEC24C PRUNE2 SLIT2 CCNF TMEM158 PTK7 CD320 DENND4B COL6A3 AP2S1 MRPL20 SLBP PPM1F GULP1 CD209 ACTA1 PLA2G2A TRMT5 GPAA1 PLEKHM2 UBL4A PRSS3 COL6A1 HSPG2

Decreased expression (250):
SPRED2, S100P, GPRC5A, ABCG2, IFI27, CSTA, DKK1, CXCL8, MMP1, S100A9, ANXA1, CXCL5, S100A8, CEACAM6, GLUL, XIC, FXYD3, PERP, ISG20, KYNU, ALOX5AP, GPX2, GLDC, AOC1, KRT19,
PTHLH, CYP4B1, MNAT1, EFHD1, BTG1, ALDH1A1, PHLDA1, POSTN, ALDH5A1, SPRR3, MUC5B, IL1RN, LAMC2, CDKN1A, CRYAB, ADIRF, EIF2S3, KRT13, FAM107A, PMP2, ADAM10, SLC27A2, MMP12, PER2, GADD45A,
EPCAM, SLC2A3, HSP90AA1, PCDH9, UCHL1, ZMAT3, RARRES1, H2AC6, BCL3, SPTBN1, MYB, SLC39A8, HNMT, CNOT4, TM4SF1, CCND1, SERPINB1, RELB, FNDC3B, GPR137B, FERMT1, AZIN1, CD14, STAT3, IRF6,
TCTA, SERPINA3, S100A12, FGF1, F3, KRT14, ANO1, HSPD1, PRNP, UPK1B, SERPINA5, AFTPH, CEACAM1, BCL2A1, AKR1B10, LRP4, SLC16A4, GABRP, SLC22A4, NDRG2, CYP24A1, CTTN, BAALC, S100B, DRC9,
SNAPC1, AKR1C3, S100A10, GATA6, GNAQ, S100A11, CARMIL1, CD59, CP, NCK1, APOD, BASP1, TPD52L1, AREG, RCAN1, CCN2, HLA-DRA, ARHGEF6, FAR2, LZTFL1, GNA13, BCAS1, ANXA2P2, SCRG1, CXCL2,
PIR, CLCA4, SLC6A1, FCER1G, SYBU, PLK1, OLR1, SERPINA1, SALL1, MSMB, RBMS1, COBL, DNAJC6, IL2RG, NAMPT, TNFAIP3, KLHL24, ARHGDIB, SLC1A1, RAPGEF5, CYBA, EYA2, CALB1, AGR2, BEX1,
CXCL3, ZBTB38, IGFBP6, ELL2, CRIPT, RGCC, LTF, PSMB8, AKR1C2, KRT18, RGS13, SCGB2A2, PDE4B, DAXX, PLLP, SYT1, MMP9, TSPAN6, HSPA1A, CA12, DIPK1A, CCL5, BPGM, CXCL13, PDE8B,
PDHX, TANK, DNAJB4, NT5E, CLDN10, MID1, C5AR1, BIK, RAI14, NUDT4, PNMA2, CD74, EXOC5, KLF4, SWAP70, SCGB2A1, JMJD1C, FXR1, TFCP2L1, ATP6V1C1, H1-2, BAMBI, CEACAM7, NBN, TENT5A,
CEACAM5, KCNJ16, BPIFA1, HLA-DQA1, KLRK1, TMPRSS4, FCGBP, DUSP5, TGM2, PCOLCE2, MMP10, IL6ST, RAB8B, NEBL, OFD1, DIO1, CXCL1, RAP1B, GLCE, AGPS, SIK1, HCLS1, H2BC5, SOD1, GNLY,
PADI2, SLC26A2, STEAP1, CHST7, EPAS1, OSTF1, KLF9, IL1B, FPR1, ADA, TSPAN1, DMTF1, RAB5C, PODXL, PAPSS2, GABARAPL1, GSR, HSPA2, CLMN, MUC4, ST8SIA4, SORL1, SPRY2, YPEL5, ASAP2

Set: ADCY5
adenylate cyclase 5. This gene encodes a member of the membrane-bound adenylyl cyclase enzymes. Adenylyl cyclases mediate G protein-coupled receptor signaling through the synthesis of the second messenger cAMP. Activity of the encoded protein is stimulated by the Gs alpha subunit of G protein-coupled receptors and is inhibited by protein kinase A, calcium and Gi alpha subunits. Single nucleotide polymorphisms in this gene may be associated with low birth weight and type 2 diabetes. Alternatively spliced transcript variants that encode different isoforms have been observed for this gene. [provided by RefSeq, Dec 2010] (NCBI Entrez Gene Database, 111)
Link: https://ncbi.nlm.nih.gov/gene/111
